Gene set: Fingolimod (hydrochloride)_NCI-H2030
Species: Homo sapiens
Database: Harmonizome dataset Tahoe Therapeutics Tahoe 100M Perturbation Atlas
Description: Fingolimod (hydrochloride) perturbation in NCI-H2030 cell line (Tahoe Therapeutics)
Set type: drug perturbation
Association: gene-drug perturbation associations by differential expression of gene following drug perturbation
Measurement: gene expression by RNA-seq

Increased expression (100):
- HSP90B1 (heat shock protein 90 beta family member 1)
- AKAP12 (A-kinase anchoring protein 12)
- ERRFI1 (ERBB receptor feedback inhibitor 1)
- P4HB (prolyl 4-hydroxylase subunit beta)
- MT2A (metallothionein 2A)
- SEMA3C (semaphorin 3C)
- BNIP3L (BCL2 interacting protein 3 like)
- MACF1 (microtubule actin crosslinking factor 1)
- POTEF (POTE ankyrin domain family member F)
- ELL2 (elongation factor for RNA polymerase II 2)
- MLLT10 (MLLT10 histone lysine methyltransferase DOT1L cofactor)
- MCL1 (MCL1 apoptosis regulator, BCL2 family member)
- SPAG9 (sperm associated antigen 9)
- WAC (WW domain containing adaptor with coiled-coil)
- PPP3CA (protein phosphatase 3 catalytic subunit alpha)
- CRIM1 (cysteine rich transmembrane BMP regulator 1)
- SPTBN1 (spectrin beta, non-erythrocytic 1)
- ZFAND3 (zinc finger AN1-type containing 3)
- KTN1 (kinectin 1)
- BIRC3 (baculoviral IAP repeat containing 3)
- TAF15 (TATA-box binding protein associated factor 15)
- ITGB1 (integrin subunit beta 1)
- APP (amyloid beta precursor protein)
- CNOT1 (CCR4-NOT transcription complex subunit 1)
- NFAT5 (nuclear factor of activated T cells 5)
- HIVEP2 (HIVEP zinc finger 2)
- AP2B1 (adaptor related protein complex 2 subunit beta 1)
- TPD52 (tumor protein D52)
- UBASH3B (ubiquitin associated and SH3 domain containing B)
- RICTOR (RPTOR independent companion of MTOR complex 2)
- HNRNPA1 (heterogeneous nuclear ribonucleoprotein A1)
- STAT3 (signal transducer and activator of transcription 3)
- PDIA3 (protein disulfide isomerase family A member 3)
- ADAM17 (ADAM metallopeptidase domain 17)
- ARIH1 (ariadne RBR E3 ubiquitin protein ligase 1)
- SMOC1 (SPARC related modular calcium binding 1)
- PLOD2 (procollagen-lysine,2-oxoglutarate 5-dioxygenase 2)
- EEF2 (eukaryotic translation elongation factor 2)
- CSNK1A1 (casein kinase 1 alpha 1)
- EEF1A1 (eukaryotic translation elongation factor 1 alpha 1)
- MYH9 (myosin heavy chain 9)
- TASOR2 (transcription activation suppressor family member 2)
- KMT2E (lysine methyltransferase 2E (inactive))
- GLG1 (golgi glycoprotein 1)
- KHDC4 (KH domain containing 4, pre-mRNA splicing factor)
- BRD2 (bromodomain containing 2)
- MAP1LC3B (microtubule associated protein 1 light chain 3 beta)
- TBC1D8 (TBC1 domain family member 8)
- PTP4A1 (protein tyrosine phosphatase 4A1)
- CCNL1 (cyclin L1)
- NCKAP1 (NCK associated protein 1)
- FTH1 (ferritin heavy chain 1)
- HSPA9 (heat shock protein family A (Hsp70) member 9)
- COPA (coat protein complex I subunit alpha)
- HSP90AB1 (heat shock protein 90 alpha family class B member 1)
- RAB1A (RAB1A, member RAS oncogene family)
- TM4SF1 (transmembrane 4 L six family member 1)
- PKM (pyruvate kinase M1/2)
- APLP2 (amyloid beta precursor like protein 2)
- FMNL2 (formin like 2)
- DNAJC1 (DnaJ heat shock protein family (Hsp40) member C1)
- GFPT1 (glutamine--fructose-6-phosphate transaminase 1)
- PDIA6 (protein disulfide isomerase family A member 6)
- HSPA5 (heat shock protein family A (Hsp70) member 5)
- USP3 (ubiquitin specific peptidase 3)
- GPBP1 (GC-rich promoter binding protein 1)
- FXR1 (FMR1 autosomal homolog 1)
- PRPF40A (pre-mRNA processing factor 40A)
- SUCO (SUN domain containing ossification factor)
- RBM39 (RNA binding motif protein 39)
- SAMD4A (sterile alpha motif domain containing 4A)
- MYOF (myoferlin)
- PPP6R3 (protein phosphatase 6 regulatory subunit 3)
- UBR5 (ubiquitin protein ligase E3 component n-recognin 5)
- WDR43 (WD repeat domain 43)
- DOCK5 (dedicator of cytokinesis 5)
- PABPC1 (poly(A) binding protein cytoplasmic 1)
- GGNBP2 (gametogenetin binding protein 2)
- SLC2A3 (solute carrier family 2 member 3)
- CNOT6L (CCR4-NOT transcription complex subunit 6 like)
- SEC23A (SEC23 homolog A, COPII component)
- USP34 (ubiquitin specific peptidase 34)
- DENND4A (DENN domain containing 4A)
- SEC31A (SEC31 homolog A, COPII component)
- PPFIBP1 (PPFIB scaffold protein 1)
- POLR2A (RNA polymerase II subunit A)
- IQGAP1 (IQ motif containing GTPase activating protein 1)
- TAF1D (TATA-box binding protein associated factor, RNA polymerase I subunit D)
- CPNE8 (copine 8)
- RBPJ (recombination signal binding protein for immunoglobulin kappa J region)
- RAB2A (RAB2A, member RAS oncogene family)
- GLS2 (glutaminase 2)
- CCL5 (C-C motif chemokine ligand 5)
- DOCK4 (dedicator of cytokinesis 4)
- SMG1 (SMG1 nonsense mediated mRNA decay associated PI3K related kinase)
- BRWD1 (bromodomain and WD repeat domain containing 1)
- FGA (fibrinogen alpha chain)
- CHD1 (chromodomain helicase DNA binding protein 1)
- TLN1 (talin 1)
- TRA2A (transformer 2 alpha homolog)

Decreased expression (100):
- TMSB10 (thymosin beta 10)
- ROBO2 (roundabout guidance receptor 2)
- THSD4 (thrombospondin type 1 domain containing 4)
- HSP90AA1 (heat shock protein 90 alpha family class A member 1)
- VIM (vimentin)
- PTMA (prothymosin alpha)
- RPS21 (ribosomal protein S21)
- RPL23 (ribosomal protein L23)
- BASP1 (brain abundant membrane attached signal protein 1)
- RPL19 (ribosomal protein L19)
- TPT1 (tumor protein, translationally-controlled 1)
- GRAMD1B (GRAM domain containing 1B)
- ACTG1 (actin gamma 1)
- RPS8 (ribosomal protein S8)
- RPLP1 (ribosomal protein lateral stalk subunit P1)
- S100A6 (S100 calcium binding protein A6)
- BICC1 (BicC family RNA binding protein 1)
- SCD (stearoyl-CoA desaturase)
- CAVIN1 (caveolae associated protein 1)
- ATP5F1E (ATP synthase F1 subunit epsilon)
- RPL26 (ribosomal protein L26)
- RPL36 (ribosomal protein L36)
- LMNA (lamin A/C)
- SLC38A2 (solute carrier family 38 member 2)
- S100A10 (S100 calcium binding protein A10)
- SRGN (serglycin)
- ZBTB20 (zinc finger and BTB domain containing 20)
- NRG1 (neuregulin 1)
- RAB7A (RAB7A, member RAS oncogene family)
- COXFA4L3 (cytochrome c oxidase associated subunit FA4L3)
- CYP1B1 (cytochrome P450 family 1 subfamily B member 1)
- PSMA7 (proteasome 20S subunit alpha 7)
- OSMR (oncostatin M receptor)
- ERO1A (endoplasmic reticulum oxidoreductase 1 alpha)
- RPS19 (ribosomal protein S19)
- RPL18 (ribosomal protein L18)
- AHNAK (AHNAK nucleoprotein)
- RPS12 (ribosomal protein S12)
- IER3 (immediate early response 3)
- RPLP2 (ribosomal protein lateral stalk subunit P2)
- IGFBP4 (insulin like growth factor binding protein 4)
- HMGB1 (high mobility group box 1)
- GAPDH (glyceraldehyde-3-phosphate dehydrogenase)
- SRP14 (signal recognition particle 14)
- EHBP1 (EH domain binding protein 1)
- MSRB3 (methionine sulfoxide reductase B3)
- ROMO1 (reactive oxygen species modulator 1)
- RPLP0 (ribosomal protein lateral stalk subunit P0)
- EGR1 (early growth response 1)
- PDE4D (phosphodiesterase 4D)
- SERF2 (small EDRK-rich factor 2)
- ASTN2 (astrotactin 2)
- PFN1 (profilin 1)
- RPS29 (ribosomal protein S29)
- COL4A5 (collagen type IV alpha 5 chain)
- CALM1 (calmodulin 1)
- MAML3 (mastermind like transcriptional coactivator 3)
- RPS27A (ribosomal protein S27a)
- PFDN2 (prefoldin subunit 2)
- HDAC9 (histone deacetylase 9)
- RPS6 (ribosomal protein S6)
- NQO1 (NAD(P)H quinone dehydrogenase 1)
- RNF213 (ring finger protein 213)
- RPL35A (ribosomal protein L35a)
- MYL12B (myosin light chain 12B)
- IMMP2L (inner mitochondrial membrane peptidase subunit 2)
- RAD21 (RAD21 cohesin complex component)
- CAP1 (cyclase associated actin cytoskeleton regulatory protein 1)
- NAALADL2 (N-acetylated alpha-linked acidic dipeptidase like 2)
- SF3B6 (splicing factor 3b subunit 6)
- S100A9 (S100 calcium binding protein A9)
- LGALS1 (galectin 1)
- SHANK2 (SH3 and multiple ankyrin repeat domains 2)
- PCED1B (PC-esterase domain containing 1B)
- THBS1 (thrombospondin 1)
- HMGA1 (high mobility group AT-hook 1)
- MARCKS (myristoylated alanine rich protein kinase C substrate)
- RPL36AL (ribosomal protein L36a like)
- SOX4 (SRY-box transcription factor 4)
- KLF6 (KLF transcription factor 6)
- HMGA2 (high mobility group AT-hook 2)
- RACK1 (receptor for activated C kinase 1)
- RPL12 (ribosomal protein L12)
- ARPC2 (actin related protein 2/3 complex subunit 2)
- RABGAP1L (RAB GTPase activating protein 1 like)
- RPL30 (ribosomal protein L30)
- PITPNC1 (phosphatidylinositol transfer protein cytoplasmic 1)
- RPS16 (ribosomal protein S16)
- TBC1D5 (TBC1 domain family member 5)
- NEGR1 (neuronal growth regulator 1)
- PA2G4 (proliferation-associated 2G4)
- EIF4G3 (eukaryotic translation initiation factor 4 gamma 3)
- ARPC1B (actin related protein 2/3 complex subunit 1B)
- RPS24 (ribosomal protein S24)
- MYL12A (myosin light chain 12A)
- THSD7A (thrombospondin type 1 domain containing 7A)
- RSL1D1 (ribosomal L1 domain containing 1)
- NPR2 (natriuretic peptide receptor 2)
- ZMYND8 (zinc finger MYND-type containing 8)
- PATJ (PATJ crumbs cell polarity complex component)
